Set: Bestatin (hydrochloride)_HEC-1-A
Species: Homo sapiens
Database: Harmonizome dataset Tahoe Therapeutics Tahoe 100M Perturbation Atlas
Description: Bestatin (hydrochloride) perturbation in HEC-1-A cell line (Tahoe Therapeutics)
Set type: drug perturbation
Association: gene-drug perturbation associations by differential expression of gene following drug perturbation
Measurement: gene expression by RNA-seq

Increased expression (100):
- APP (amyloid beta precursor protein)
- HSP90AA1 (heat shock protein 90 alpha family class A member 1)
- HSP90AB1 (heat shock protein 90 alpha family class B member 1)
- PTMA (prothymosin alpha)
- PPP1R15A (protein phosphatase 1 regulatory subunit 15A)
- SCD (stearoyl-CoA desaturase)
- HNRNPA2B1 (heterogeneous nuclear ribonucleoprotein A2/B1)
- TXNRD1 (thioredoxin reductase 1)
- EEF2 (eukaryotic translation elongation factor 2)
- MYH9 (myosin heavy chain 9)
- PKM (pyruvate kinase M1/2)
- FTH1 (ferritin heavy chain 1)
- EGR1 (early growth response 1)
- AHNAK (AHNAK nucleoprotein)
- NFKBIA (NFKB inhibitor alpha)
- PLEC (plectin)
- PABPC1 (poly(A) binding protein cytoplasmic 1)
- EZR (ezrin)
- IMMP2L (inner mitochondrial membrane peptidase subunit 2)
- MYEOV (myeloma overexpressed)
- DNAJA1 (DnaJ heat shock protein family (Hsp40) member A1)
- LDHA (lactate dehydrogenase A)
- APLP2 (amyloid beta precursor like protein 2)
- CANX (calnexin)
- SQSTM1 (sequestosome 1)
- SDC4 (syndecan 4)
- PUM1 (pumilio RNA binding family member 1)
- FLNA (filamin A)
- MYL6 (myosin light chain 6)
- KRT7 (keratin 7)
- MATR3 (matrin 3)
- SET (SET nuclear proto-oncogene)
- B2M (beta-2-microglobulin)
- SEPTIN9 (septin 9)
- SFTPA2 (surfactant protein A2)
- MCL1 (MCL1 apoptosis regulator, BCL2 family member)
- ACTN4 (actinin alpha 4)
- EREG (epiregulin)
- RHEX (regulator of hemoglobinization and erythroid cell expansion)
- RNF213 (ring finger protein 213)
- HSPA5 (heat shock protein family A (Hsp70) member 5)
- SOD2 (superoxide dismutase 2)
- HNRNPH1 (heterogeneous nuclear ribonucleoprotein H1)
- HNRNPA3 (heterogeneous nuclear ribonucleoprotein A3)
- OAZ1 (ornithine decarboxylase antizyme 1)
- YWHAB (tyrosine 3-monooxygenase/tryptophan 5-monooxygenase activation protein beta)
- YWHAZ (tyrosine 3-monooxygenase/tryptophan 5-monooxygenase activation protein zeta)
- FAT1 (FAT atypical cadherin 1)
- SPTBN1 (spectrin beta, non-erythrocytic 1)
- SMC1A (structural maintenance of chromosomes 1A)
- TNFAIP2 (TNF alpha induced protein 2)
- FTL (ferritin light chain)
- ZFP36L1 (ZFP36 like 1 zinc finger CCCH-type)
- NUCKS1 (nuclear casein kinase and cyclin dependent kinase substrate 1)
- SKAP2 (src kinase associated phosphoprotein 2)
- EEF1G (eukaryotic translation elongation factor 1 gamma)
- CD164 (CD164 molecule)
- HSPD1 (heat shock protein family D (Hsp60) member 1)
- CCNL1 (cyclin L1)
- CLDN4 (claudin 4)
- RAD21 (RAD21 cohesin complex component)
- DSPP (dentin sialophosphoprotein)
- PRKAR1A (protein kinase cAMP-dependent type I regulatory subunit alpha)
- ITGB1 (integrin subunit beta 1)
- CYP51A1 (cytochrome P450 family 51 subfamily A member 1)
- EIF4G1 (eukaryotic translation initiation factor 4 gamma 1)
- TMSB4X (thymosin beta 4 X-linked)
- ATXN1 (ataxin 1)
- GDA (guanine deaminase)
- HLA-C (major histocompatibility complex, class I, C)
- SUPT5H (SPT5 homolog, DSIF elongation factor subunit)
- ACSL3 (acyl-CoA synthetase long chain family member 3)
- TNIP1 (TNFAIP3 interacting protein 1)
- ITGB6 (integrin subunit beta 6)
- TKT (transketolase)
- HNRNPA1 (heterogeneous nuclear ribonucleoprotein A1)
- HNRNPU (heterogeneous nuclear ribonucleoprotein U)
- HNRNPH3 (heterogeneous nuclear ribonucleoprotein H3)
- PCBP2 (poly(rC) binding protein 2)
- HMGB2 (high mobility group box 2)
- EIF1 (eukaryotic translation initiation factor 1)
- ANXA11 (annexin A11)
- SRSF1 (serine and arginine rich splicing factor 1)
- PLEKHA4 (pleckstrin homology domain containing A4)
- ARL6IP1 (ARL6 interacting reticulophagy regulator 1)
- SKIL (SKI like proto-oncogene)
- GPRC5A (G protein-coupled receptor class C group 5 member A)
- LMNA (lamin A/C)
- CALM3 (calmodulin 3)
- ARGLU1 (arginine and glutamate rich 1)
- BIRC3 (baculoviral IAP repeat containing 3)
- NFE2L1 (NFE2 like bZIP transcription factor 1)
- RSL1D1 (ribosomal L1 domain containing 1)
- CALR (calreticulin)
- CSDE1 (cold shock domain containing E1)
- TUBB (tubulin beta class I)
- UHMK1 (U2AF homology motif kinase 1)
- EIF3A (eukaryotic translation initiation factor 3 subunit A)
- AATF (apoptosis antagonizing transcription factor)
- RPS4X (ribosomal protein S4 X-linked)

Decreased expression (100):
MT2A, GAPDH, PRELID2, GOLGA4, FNDC3B, SIPA1L3, HSP90B1, NDRG1, GBE1, ALCAM, SMYD3, TMSB10, FLNB, TRIO, DLC1, SETD5, DLG1, BPTF, MON2, AKAP9, UBE2E2, TTC3, SMC4, DIAPH3, CDCP1,
IRS2, ANXA2, ASAP2, FHIT, RFC3, NKTR, RBMS3, LIMCH1, TOP2A, TAS2R14, LRBA, SCFD1, RALGPS2, OSBPL10, MT1X, ANKRD12, WDR45B, RPS2, ARHGAP29, ANKRD36, SEC31A, SRGAP1, TPT1, TMCC1, ATRX,
RUNX1, HMGA1, UBA6, FNIP1, HMGA2, TRPM7, PARP4, SUCLG2, TANC2, BBX, TEAD1, HELZ, RAB1A, RBM26, ANKRD10, FHIP1A, LRCH3, CENPP, PATJ, RSRC1, BDP1, MEF2A, PHLDB2, SMURF2, MBD5,
USP47, WSB1, NUFIP2, TAF1D, SMC5, SFXN1, SEC24A, FER, CDK13, HM13, RNMT, AP2B1, ZFR, ATP13A3, CLMN, SNX9, CENPF, KIAA1328, ANKRD26, TMEM245, ANKRD36B, ARFGEF3, NFAT5, THSD4, UACA
